Gene set: CPC006 SW948 6H-ingenol 3, 20-dibenzoate-10.0
Species: Homo sapiens
Database: Enrichr library LINCS L1000 Chem Pert
Set type: genes differentially expressed after treatment with a drug or compound
Resource: https://clue.io/

Up-regulated or higher (58):
- ABCA4 (ATP binding cassette subfamily A member 4)
- ABCA5 (ATP binding cassette subfamily A member 5)
- ABCA6 (ATP binding cassette subfamily A member 6)
- ACAA2 (acetyl-CoA acyltransferase 2)
- AP1M2 (adaptor related protein complex 1 subunit mu 2)
- APBA1 (amyloid beta precursor protein binding family A member 1)
- APOE (apolipoprotein E)
- ARHGAP19 (Rho GTPase activating protein 19)
- ARHGAP22 (Rho GTPase activating protein 22)
- ARHGAP28 (Rho GTPase activating protein 28)
- ARHGEF15 (Rho guanine nucleotide exchange factor 15)
- ASAP2 (ArfGAP with SH3 domain, ankyrin repeat and PH domain 2)
- ASMT (acetylserotonin O-methyltransferase)
- ATAD2 (ATPase family AAA domain containing 2)
- ATP11A (ATPase phospholipid transporting 11A)
- ATP2C1 (ATPase secretory pathway Ca2+ transporting 1)
- ATP6V0A1 (ATPase H+ transporting V0 subunit a1)
- ATXN2L (ataxin 2 like)
- BCL2 (BCL2 apoptosis regulator)
- BCR (BCR activator of RhoGEF and GTPase)
- C1orf35 (chromosome 1 open reading frame 35)
- CALU (calumenin)
- CCND1 (cyclin D1)
- CD8B (CD8 subunit beta)
- CDK12 (cyclin dependent kinase 12)
- CEP85 (centrosomal protein 85)
- CFLAR (CASP8 and FADD like apoptosis regulator)
- CLN8 (CLN8 transmembrane ER and ERGIC protein)
- CMAS (cytidine monophosphate N-acetylneuraminic acid synthetase)
- COCH (cochlin)
- CPN2 (carboxypeptidase N subunit 2)
- CYP3A43 (cytochrome P450 family 3 subfamily A member 43)
- DDX31 (DEAD-box helicase 31)
- ESR1 (estrogen receptor 1)
- FN1 (fibronectin 1)
- GFAP (glial fibrillary acidic protein)
- GYPA (glycophorin A (MNS blood group))
- HTR5A (5-hydroxytryptamine receptor 5A)
- IFNA14 (interferon alpha 14)
- IL17RC (interleukin 17 receptor C)
- ITIH3 (inter-alpha-trypsin inhibitor heavy chain 3)
- KRAS (KRas proto-oncogene, GTPase)
- MRPL11 (mitochondrial ribosomal protein L11)
- NOX4 (NADPH oxidase 4)
- NPM1 (nucleophosmin 1)
- NR3C1 (nuclear receptor subfamily 3 group C member 1)
- NRG1 (neuregulin 1)
- PRPF18 (pre-mRNA processing factor 18)
- PTPRC (protein tyrosine phosphatase receptor type C)
- RAD51C (RAD51 paralog C)
- SH3BP5 (SH3 domain binding protein 5)
- TLX1 (T cell leukemia homeobox 1)
- TM4SF1 (transmembrane 4 L six family member 1)
- TMEM106C (transmembrane protein 106C)
- UMPS (uridine monophosphate synthetase)
- UTP14A (UTP14A small subunit processome component)
- VAV3 (vav guanine nucleotide exchange factor 3)
- ZNF821 (zinc finger protein 821)

Down-regulated or lower (42):
RPL39L, KANSL1L, MAPKBP1, ACOT7, GNPAT, IL16, PTPN13, OXA1L, GNPDA1, ALDH4A1, RETREG2, ADRA1A, ACHE, EVA1B, COPB2, CHST3, KCNA6, CDC25A, MAPKAPK2, ASPM, NUS1P3, RECK, CCL18, AP3S2, NALF2,
BAD, PPID, PRKACA, AGGF1, ILRUN, BEX4, ELAVL4, GATA3, POP4, TMEM109, CLSTN1, C14orf93, ANKRD36BP2, CASP7, CRISP3, FEV, CHL1
